Gene list: Nf-Kb Act Ensure Precision GSE88791 2
Species: Mus musculus
Database: Enrichr library RNAseq Automatic GEO Signatures Mouse
Study: GSE88791
Set type: genes differentially expressed between conditions of a GEO RNA-seq study

Up-regulated or higher (250):
3830403N18Rik, 4930438A08Rik, Acta2, Actg2, Adamts2, Adgra2, Adgrf5, Adm, Aebp1, Ahcyl, Aldh1a2, Aldh1l2, Amd2, Amotl2, Angpt2, Apln, Arhgap29, Asns, Asprv1, Auts2, Bcl2l14, Bgn, Bnip3l-ps, Cald1, Cavin1,
Ccdc80, Ccn1, Ccn2, Ccn4, Ccn5, Cd59a, Cdh11, Cdk2ap1rt, Cdk5rap1, Cdv3-ps, Cep20, Cep85, Cetn4, Cgref1, Chac1, Chchd2l2, Chd9, Clmp, Cnbd2, Col12a1, Col16a1, Col18a1, Col1a1, Col1a2, Col3a1,
Col4a1, Col5a1, Col5a2, Col6a1, Col6a2, Col6a3, Col8a1, Coq7, Cpe, Cpt1b, Crispld2, Ctsk, Cxcl12, Cyp1b1, Cyp26b1, Dclk1, Dcn, Ddit4, Ddr2, Dgkg, Dkk3, Doc2g, Dusp18, E030037K01Rik, Ehd2,
Eif4ebp3, Elapor2, Enah, Errfi1, Exd1, Fads2, Fam20a, Farp1, Fat1, Fbln2, Fgf7, Fgfr1, Fkbp10, Fn1, Fosl1, Glis2, Glrb, Gm10146, Gm10171, Gm10392, Gm10709, Gm13981, Gm14150, Gm14399, Gm14434,
Gm17383, GM20503, Gm20683, Gm2420, Gm26587, Gm26992, Gm28036, Gm28042, Gm28438, Gm28539, Gm29394, Gm43442, Gm45062, Gm5472, Gm5786, Gm6741, Gm8116, Gm8172, Gm8741, Gm9385, Gm9726, Gm9800, Gm9892, Gpc4, Gpc6,
Grem1, Hspg2, Igfbp5, Igfbp7, Inhbb, Itpr3, Jcad, Kbtbd8, Kif4, Kirrel1, Ksr2, Lamb1, LHFP, Loxl1, Loxl2, Lpp, Lrrc32, Ltbp2, Mgp, Miga1, Mims1, Mki67, Mmp12, Mpv17l, Mrc2,
Mrpl39, Msrb3, Mxra8, Myl9, Mylk, Myrf, Ncam1, Nedd4, Nfe2, Nid1, Nipsnap1, Nubp1, Nudcd3, Numb, Olfm4, P3h4, Pcdh7, Pcdhgb7, Pcdhgc3, Pcolce, Pdgfra, Phldb2, Phospho1, Pigw, Postn,
Praf2, Prrx1, Psmd5, Psmg3, Ptges3-ps, Ptk7, Ptprn, Pxdn, Raet1e, Rarres2, Rbfox2, Rcn3, Rgs12, Ribc1, Rpl17-ps5, Rpl39l, Rps27rt, Rps3a2, Rps4l, Rspo2, Ryk, Sap18, Sdc2, Serpinb9b, Serpine2,
Serpinf1, Serping1, Serpinh1, Sfrp4, Slc12a8, Slco2a1, Sparc, Srpx2, Srxn1, Synpo, Syt13, Tagln, Tbc1d23, Tdg-ps, Tdg-ps2, Tead1, Tgfb1i1, Tgfb2, Tgfb3, Thbs2, Thumpd1, Timp3, Tmem14a, Tnc, Tnfrsf10b,
Tpm2, Tpm3-rs7, Tpt1-ps6, Traf4, Traf6, Tuba1a, Txnl4a, Txnrd1, Ube2d-ps, Ube2v2, Usp50, Utp18, Vangl2, Vcl, Vgll3, Vldlr, Xk, Xlr4c, Yap1, Zfp119a, Zfp239, Zfp445, Zfp493, Zfp871, Zfp968

Down-regulated or lower (249):
1700003F12Rik, 4930486L24Rik, 4933408J17Rik, 5830417I10Rik, AA986860, Ace, Adam33, AI429214, Alg14, Amd-ps3, Ankrd23, Apoc2l, Arfip1, Arhgap24, Arhgef18, Arl4d, Asb18, Atg10, Atp6-ps, Atrnl1, Atxn7, B3gnt7, Bbc3, BC025920, Cacul1,
Cbarp, Ccdc148, Ccdc157, Cd247, Cd300ld5, Cd300lf, Cd5l, Cdh23, Cdkl3, Chmp4c, Cited2, Clasrp, Cmc4, Cstf3, Cwf19l1, Cyfip2, Cyth1, Dynlt1-ps1, Dysf, Lbp, Epb41l3, Eps8l1, Erdr1x, Fam221a, Far2,
Fbl-ps2, Fbxo4, Fcna, Fcrl5, Fgfbp3, Fhip2a, Fsd2, Fth-ps2, Gapdh-ps16, Gm10052, Gm10123, Gm10163, Gm10232, Gm10557, Gm10638, Gm10762, Gm11800, Gm11953, Gm12070, Gm12174, Gm13241, Gm13736, Gm14017, Gm14292, GM14548,
Gm15429, Gm15710, Gm20479, Gm20657, Gm20716, Gm21370, GM21833, Gm21988, Gm2308, Gm2541, Gm26558, GM26602, Gm28035, Gm28661, Gm28778, Gm3362, Gm37988, Gm4034, Gm4202, Gm43552, Gm44911, Gm4724, Gm4924, Gm5148, Gm5388,
Gm5559, Gm5913, Gm6180, Gm6210, Gm6375, Gm6421, Gm6565, Gm7331, Gm7367, Gm7935, Gm8181, Gm8355, Gm8956, Gm9625, Gon4l, Gpn1, H2bc6, H4c8, Haspin, Hps3, Hspb6, Id2, Igflr1, Inpp5j, Insl3,
Itgad, Kbtbd11, Kcna2, Klf2, Klhl12, Klk1b11, Lair1, Limk2, Sap25, Lsm7, Lysmd1, Med18, Mertk, Mfsd2b, Mipep, Mkrn2, Mme, Mplkipl1, Mrap, mt-Atp8, mt-Nd3, Myh10, Mylpf, Nes, Nfu1,
Nif3l1, Ogdh, Or1o4, Osm, Otud1, Pam16l, Paqr9, Pard6a, Paxbp1, Pde7a, Pes1, Pgam2, Phldb3, Pigl, Pigo, Pin4-ps, Pira2, Pisd-ps1, Pla2g2d, Plbd1, Plcxd1, Plekha7, Plpp7, Plvap, Poc1a,
Pogz, Ppp1ccb, Ppp2r3d, Pros1, Proser3, Ptger3, Pttg1, Rab38, Ramp2, Rbm8a2, Reep4, Rfesd, Rhbdl1, Rnf215, Rnf217, RP24-77E13.10, Rpl10-ps3, Rpl31-ps8, Rpl9-ps7, Rps12, Rps13-ps1, Rps18-ps5, Sars2, Scnm1, Sdr39u1,
Sema6d, Septin10, Sf3a1, Slc1a3, Slc45a3, Slu7, Smarce1-ps1, Smim8, Snapin, Spata1, Sptbn5, St6galnac4, Svop, Synb, Tdg, Tex9, Tmed4, Tmem216, Tmem230, Tmem254, Tmem8b, Tmprss11a, Tns3, Tomt, Tpm3,
Tpt1-ps5, Trim2, Tspan10, Ttc16, Ttll3, Tuft1, Vcam1, Vrk3, Vsig4, Wwc2, Xlr4a, Xlr4b, Yy2, Zc3h3, Zfp1002, Zfp1003, Zfp219, Zfp433, Zfp467, Zfp777, Zfp950, Zfp952, Znrf3, Zswim7
